LJP006 BT20 3H-PI-103-0.12
Homo sapiens, Enrichr library LINCS L1000 Chem Pert

Set type: genes differentially expressed after treatment with a drug or compound
Resource: https://clue.io/

Up-regulated or higher (13):
ARID5B CAST CEBPD CHIC2 CLDN3 EFNA1 EPCAM ERBB3 IFT57 PIK3IP1 SAT1 SOX4 TNFSF10

Down-regulated or lower (20):
ANK2, CSF2RB, CYP1B1, DKK1, FOSL1, GSPT2, HBEGF, HEXIM1, HNRNPL, LTF, MEF2C, MMP12, PGAM1, PRDX2, S100A2, SERPINH1, SFN, SPRED2, SULF1, YTHDF1
